# isotretinoin homo sapiens gpl8300 gds3215 chdir

Organism: Homo sapiens
Source: Enrichr library Drug Perturbations from GEO 2014
Set type: genes differentially expressed after treatment with a drug or compound
Resource: http://www.ncbi.nlm.nih.gov/geo/

Up-regulated or higher (153):
AREG, S100A2, H2BC13, GLUD2, S100A10, NCBP2, THBS1, RRM2, CDH3, SLC26A2, MAD2L1, C1orf21, TSC22D3, MFAP5, KCNB1, W25892, RAD51AP1, SLC2A5, KLF9, DTYMK, HNRNPA3, API5, ZFR, AL049263, ENPP1,
CCNH, LRRC14, TCEAL1, TCEAL4, PMCH, AOX1, CDC6, ATG12, CD86, F13B, PDK4, PTGFR, FIP1L1, ABCC4, SNAP25, 40428_I_AT, SAMD4A, GTF2H3, MAOA, COL4A5, SMPDL3A, DDX52, GJA1, PLA2G4A, PRPF40A,
SERPINB13, SPC25, ROR1, FABP5, LGALS1, COL4A6, CCNE2, GLUD1, DDX21, PROS1, SCD, W26469, PPIH, DHFR, PON2, PXDN, ACSL6, FOXF1, LPIN1, PCDH9, MAP2, GABPB1, KPNA2, ZNF44, U51704,
AURKA, HACD2, GCNT1, GABRA2, LMNB1, AIFM1, CDKN1C, NEUROD1, PTPN1, CFDP1, IGFBP2, RGS2, PTPN18, DDX51, PCLAF, SIM1, HHLA1, MMP16, ELOVL5, COL7A1, GINS1, EMP3, EDIL3, AF070620, LDHB,
GAS1, RSRP1, TOP3B, CALCB, COX7B, CSHL1, PIWIL1, GPA33, FAM13A, CTSV, VIM, TIGR: HG4036-HT4306, FBN1, UQCRH, HNRNPDL, ZBTB16, PTGER2, DIP2C, CKS2, COIL, TCP11L1, GSDME, SFTPB, DKK1, PRKDC,
1949_AT, GLDC, SRSF2, EIF3E, FKBP5, YAF2, SPAG5, 32815_AT, H4C3, ZNF780A, NFATC1, OMD, ABCA8, CAV1, PTTG1, MYC, UNC5C, KRT14, MMP15, NF2, NCAPD2, CSRP2, AL049987, ODC1, RPS6KA5,
REL, LRRTM2, EOLA1-DT

Down-regulated or lower (128):
- ACTA2 (actin alpha 2, smooth muscle)
- ALDH1A3 (aldehyde dehydrogenase 1 family member A3)
- ALDH3B2 (aldehyde dehydrogenase 3 family member B2)
- ANXA3 (annexin A3)
- ANXA9 (annexin A9)
- ASS1 (argininosuccinate synthase 1)
- ATP1B1 (ATPase Na+/K+ transporting subunit beta 1)
- BCAS1 (brain enriched myelin associated protein 1)
- BDNF (brain derived neurotrophic factor)
- BFSP2 (beaded filament structural protein 2)
- BLNK (B cell linker)
- BPGM (bisphosphoglycerate mutase)
- BTG2 (BTG anti-proliferation factor 2)
- CASP1 (caspase 1)
- CDKN1A (cyclin dependent kinase inhibitor 1A)
- CEACAM1 (CEA cell adhesion molecule 1)
- CEACAM5 (CEA cell adhesion molecule 5)
- CEACAM6 (CEA cell adhesion molecule 6)
- CEACAM7 (CEA cell adhesion molecule 7)
- CEL (carboxyl ester lipase)
- CFB (complement factor B)
- CRABP2 (cellular retinoic acid binding protein 2)
- CTSL (cathepsin L)
- CXCL1 (C-X-C motif chemokine ligand 1)
- CXCL2 (C-X-C motif chemokine ligand 2)
- CXCL6 (C-X-C motif chemokine ligand 6)
- CXCL8 (C-X-C motif chemokine ligand 8)
- CYP1B1 (cytochrome P450 family 1 subfamily B member 1)
- CYP24A1 (cytochrome P450 family 24 subfamily A member 1)
- DAB2 (DAB adaptor protein 2)
- DIMT1 (DIM1 rRNA methyltransferase and ribosome maturation factor)
- DOP1B (DOP1 leucine zipper like protein B)
- DUSP4 (dual specificity phosphatase 4)
- DUSP6 (dual specificity phosphatase 6)
- DUSP8 (dual specificity phosphatase 8)
- EDN3 (endothelin 3)
- ELF3 (E74 like ETS transcription factor 3)
- ENTPD3 (ectonucleoside triphosphate diphosphohydrolase 3)
- EPB41L1 (erythrocyte membrane protein band 4.1 like 1)
- EPHB2 (EPH receptor B2)
- ERBB3 (erb-b2 receptor tyrosine kinase 3)
- FGB (fibrinogen beta chain)
- FGF2 (fibroblast growth factor 2)
- FHIT (fragile histidine triad diadenosine triphosphatase)
- FOXA1 (forkhead box A1)
- FOXC1 (forkhead box C1)
- FUCA1 (alpha-L-fucosidase 1)
- FYB1 (FYN binding protein 1)
- GABRP (gamma-aminobutyric acid type A receptor subunit pi)
- GATA3 (GATA binding protein 3)
- GBP1 (guanylate binding protein 1)
- GDF15 (growth differentiation factor 15)
- GHR (growth hormone receptor)
- GLRB (glycine receptor beta)
- GPRC5B (G protein-coupled receptor class C group 5 member B)
- HIVEP1 (HIVEP zinc finger 1)
- HK2 (hexokinase 2)
- HLA-C (major histocompatibility complex, class I, C)
- HOXA4 (homeobox A4)
- HOXA5 (homeobox A5)
- HPGD (15-hydroxyprostaglandin dehydrogenase)
- IER3 (immediate early response 3)
- IFIT1 (interferon induced protein with tetratricopeptide repeats 1)
- IFIT2 (interferon induced protein with tetratricopeptide repeats 2)
- IFIT3 (interferon induced protein with tetratricopeptide repeats 3)
- IGFBP3 (insulin like growth factor binding protein 3)
- IL6 (interleukin 6)
- INS (insulin)
- IQCK (IQ motif containing K)
- IRF1 (interferon regulatory factor 1)
- ITGA2 (integrin subunit alpha 2)
- ITGB6 (integrin subunit beta 6)
- JAKMIP1 (janus kinase and microtubule interacting protein 1)
- LYN (LYN proto-oncogene, Src family tyrosine kinase)
- MARCKSL1 (MARCKS like 1)
- MATR3 (matrin 3)
- MDK (midkine)
- MDM2 (MDM2 proto-oncogene)
- MECOM (MDS1 and EVI1 complex locus)
- MTUS1 (microtubule associated scaffold protein 1)
- MXRA5 (matrix remodeling associated 5)
- MYBL1 (MYB proto-oncogene like 1)
- MYL9 (myosin light chain 9)
- N4BP2L1 (NEDD4 binding protein 2 like 1)
- NR4A3 (nuclear receptor subfamily 4 group A member 3)
- OAS1 (2'-5'-oligoadenylate synthetase 1)
- OLR1 (oxidized low density lipoprotein receptor 1)
- OSMR (oncostatin M receptor)
- PCDH7 (protocadherin 7)
- PGR (progesterone receptor)
- PLAAT3 (phospholipase A and acyltransferase 3)
- PLAAT4 (phospholipase A and acyltransferase 4)
- PLPP3 (phospholipid phosphatase 3)
- PRKCA (protein kinase C alpha)
- PRKCB (protein kinase C beta)
- PSCA (prostate stem cell antigen)
- PSMB10 (proteasome 20S subunit beta 10)
- PTK6 (protein tyrosine kinase 6)
- PTPRR (protein tyrosine phosphatase receptor type R)
- RBPMS (RNA binding protein, mRNA processing factor)
- S100A7 (S100 calcium binding protein A7)
- S100A9 (S100 calcium binding protein A9)
- SAT1 (spermidine/spermine N1-acetyltransferase 1)
- SERPINB3 (serpin family B member 3)
- SERPINB4 (serpin family B member 4)
- SLC1A3 (solute carrier family 1 member 3)
- SOX4 (SRY-box transcription factor 4)
- SPOCK2 (SPARC (osteonectin), cwcv and kazal like domains proteoglycan 2)
- TAGLN (transgelin)
- TAPBP (TAP binding protein)
- TBL1X (transducin beta like 1 X-linked)
- TIMP3 (TIMP metallopeptidase inhibitor 3)
- TJP3 (tight junction protein 3)
- TNFAIP2 (TNF alpha induced protein 2)
- TNFSF10 (TNF superfamily member 10)
- TRIM22 (tripartite motif containing 22)
- TRIM31 (tripartite motif containing 31)
- TSPAN1 (tetraspanin 1)
- TSPAN6 (tetraspanin 6)
- TTC9 (tetratricopeptide repeat domain 9)
- UBD (ubiquitin like modifier D)
- VAT1 (vesicle amine transport 1)
- VCAM1 (vascular cell adhesion molecule 1)
- VEGFA (vascular endothelial growth factor A)
- WFDC2 (WAP four-disulfide core domain 2)
- WNT2 (Wnt family member 2)
- WNT5A (Wnt family member 5A)
- ZFP36L2 (ZFP36 like 2 zinc finger CCCH-type)

Study: GDS3215
